Organism: Homo sapiens
Source: ChEA3 benchmark signatures
Content: genes that go down after a single transcription factor is knocked out, knocked down or overexpressed (GEO study)

Genes (322):
AADAT, AAK1, AASS, ACP2, ACY1, AEBP2, AK4, AKAP6, ALG14, ALPG, ALPP, AMY1A, ANKIB1, ANKRA2, AP1M2, APBB3, APOBEC1, APPBP2, APRT, AQP4, ARB2A, ARHGEF38, ARL1, ARL15, ARL6,
ARMC7, ARNT, ATF6B, ATL1, ATP8A1, BMPR2, BUB1B, CACNA1D, CADM2, CAPN6, CCDC112, CCDC68, CCN1, CCSER1, CD2AP, CDC23, CDC50B, CDK19, CDKL2, CEP44, CFH, CFL2, CHCHD3, CHMP1B, CLIC2,
CLIC4, CMAHP, CP, CREBRF, CRLF2, CXCL10, CXCL11, CXCL16, CXCL17, CXCL2, CYFIP2, CYP1B1, CYP2B6, CYP2B7P, DCAF12, DENND6A, DESI2, DHX40, DLEU2, DTWD2, DUSP1, EHBP1, EID1, EIF1AY, ELOVL1,
EML4, ERO1A, ERP27, ETS2, FAF1, FAM117B, FAM13A, FAM151B, FAM171B, FAM20A, FAM234B, FAT4, FBXL20, FCF1, FCGR2A, FGF9, FMO5, FRK, GABPA, GARIN1A, GK, GLCE, GNA14, GOLGA7, GPC4,
GPR137, GPR160, GPR180, GPR183, GRAMD1C, GRHL2, GRHL3, GRPEL2, H1-10, HELZ, HLA-DMA, HMMR, HOOK1, HS6ST2, HSD17B6, HSPA13, IDO1, IFITM1, IFT46, IFT52, IKZF2, IL1RAP, IL6, IL6ST, ING3,
INIP, IRF5, ITGB6, KCTD21-AS1, KDELR3, KIF21A, KIFBP, KIR2DS5, KLF12, KLHL11, KLHL24, KPNA5, LANCL1, LATS1, LIMK1, LMO3, LPGAT1, LRIG1, LYPLA1, MAGT1, MANEA, MAP7D2, MARS2, MBD5, MBNL3,
MEIS2, MIR186, MITF, MMP13, MRPL10, MRPL35, MRPL40, MRPS31P5, MRPS6, MSANTD4, MUC20, MUC4, NAALADL2, NAIP, NAPG, NAV1, NBEA, NECTIN4, NEDD9, NEK7, NF1, NOVA1, NR4A2, NREP, NSF,
OR2L8, ORM2, OXR1, PACSIN2, PAK2, PAQR3, PCDHB14, PCDHB16, PCDHB3, PCDHB9, PCGF3, PDGFD, PDHB, PDK3, PELI1, PEX19, PFKFB3, PGBD2, PGM2L1, PIK3R3, PLA2G4A, PLAGL2, PLEKHG1, PLEKHS1, PLOD3,
PPP1R2P1, PRR15L, PSAT1, PTGES, PTGS2, PTPRJ, QTMAN, RAB19, RAB25, RALGAPA2, RAP1A, RASEF, RASSF3, RBMS1, RBMS3, RDX, RFX3, RFX5, RFX7, RGL1, RHOBTB3, RNF144B, RNF34, RNF38, RNMT,
RSBN1, RSF1, RTL6, RUFY2, RUNX2, SCAMP1, SCG5, SEC61A2, SEMA3E, SEMA4A, SENP2, SEPTIN10, SEPTIN14P20, SFTPA1, SFTPA2, SFTPB, SFXN3, SGMS2, SH3YL1, SHB, SHTN1, SLC16A9, SLC25A24, SLC28A3, SLC34A2,
SLC37A3, SLC39A10, SLC40A1, SLC4A4, SLC5A3, SLC6A14, SNAP23, SNORA62, SNORD109A, SNORD116-21, SNORD116-29, SNORD25, SNORD44, SNORD47, SNORD77, SNORD78, SNORD79, SP4, SPATA6, SPATA9, SPTSSB, SSBP2, ST3GAL5, STIMATE, STRADB,
SYT1, TAF9B, TBC1D13, TBC1D19, TBC1D5, TCAF2, TCP11L2, TFPI, THAP12, THAP5, THSD7A, TLE4, TMC4, TMED5, TMEM184C, TMEM245, TMEM25, TMEM45A, TMEM65, TMEM88, TMPRSS2, TMPRSS4, TNFRSF12A, TP63, TRIM2,
TRNT1, TSPAN12, TTC7A, TVP23C, UFSP2, VGLL1, VIPR1, WASF3, WDR43, WSB1, WSB2, YPEL3, ZBTB20, ZC2HC1A, ZC3H6, ZCCHC10, ZDHHC21, ZDHHC24, ZNF221, ZNF70, ZSCAN5B, ZWINT

Experiment: ETS2 KD HUMAN GSE43459 CREEDSID GENE 156 DOWN
